# Cell-Permeable Stapled Peptide Coactivator GSE108308 1

Organism: Homo sapiens
Source: Enrichr library RNAseq Automatic GEO Signatures Human
Set type: genes differentially expressed between conditions of a GEO RNA-seq study

Up-regulated or higher (250):
ABCA8 AC004813.1 AC245100.1 ACO2 ACTL6A AMFR ANP32E ANTKMT AP3D1 AREG ASPNAT ATF3 ATP1B3 ATP5MK ATP5PF B2M BAG3 BOLA2B BRF2 BROX C1QTNF3-AMACR CAP2 CARS1 CCDC80 CCL15
CCN1 CCN2 CCNB1IP1 CCT5 CCT8 CENPT CEP20 CFAP20 CH17-270A2.2 CH17-5A7.1 CHST2 CHSY1 COMMD3 CTU1 DCAF1 DDIT3 DDX21 DHRS11 DHX32 DKC1 DKK1 DNAJB1 DNAJC8 DOHH DSCC1
DUS4L DUSP8 DUT EDN1 EEF1AKMT2 EEF1B2 EHD3 EIF1 EIF3C EIF3J EML5 ETF1 EVA1A EWSR1 FEN1 FGFRL1 FH FOS FOSL1 FOXC1 GADD45A GARS1 GDF15 GMPR2 GNG10
GTF2H2C H1-0 H3-3B HDDC2 HMGN1 HNRNPH3 HP HSP90AA1 HSP90AB1 HSPA1B HSPB8 HTATSF1 IER2 IER5L IL15RA INCENP INHBA INO80 IQGAP2 ITGB1P1 JUN JUND KLF10 KLF6 KLLN
KMT2B KRCC1 KRT80 KRTAP2-3 LRRC4C LRRC8C LSMEM2 LYAR MAFG MARS1 MDP1 MED12L MEX3B MFAP1 MMS19 MPPED1 MRPL51 MSX2 MT-CYB MT-ND1 MTA2 MTHFD1L MTHFD2 MYBBP1A NACA4P
NAT10 NDUFB3 NIP7 NOLC1 NOP2 NOVA2 NPIPA3 NPM1 NRG2 NUPR1 ODC1 PABPN1 PALD1 PALM2AKAP2 PCBP1 PCDHA1 PDGFA PEBP1 PELP1 PGR PHF7 PICALM PIGZ PLA2G4B PNO1
POLE3 POLR1F POLR3G PPIF PPIL1 PPT2 PPT2-EGFL8 PPTC7 PRDX5 PRELID1 PRELID3B PRNP PSAT1 PSMA3 PTP4A1 PYCR2 PYURF QSOX2 RABGGTB RBM17 RNF150 RP11-113I24.1 RP11-44D5.1 RPL22L1 RPL23AP31
RPL26 RPL3P4 RPL9 RPLP2 RPP40 RPS12 RPS3 RRAS RRP12 RTCA RUVBL1 SARS1 SFXN4 SGPP1 SLC16A1 SLC17A9 SLC24A2 SLC25A14 SLC39A5 SLC3A2 SLC6A11 SLC7A1 SLC7A11 SLC7A5 SLIRP
SMIM11B SMIM29 SMURF2 SNHG32 SNRPF SNX24 SPNS2 SRGN SRSF7 SRXN1 STC2 STK40 STMN4 SUPT3H TAF13 TBC1D4 TFAP2C TGFB2 THRAP3 TMA7 TMEM191A TMEM242 TMEM39B TNPO3 TOP1
TPM3P6 TPM4P1 TRANK1 TRIM25 TRMO TSEN15 TTC22 TUBA1B TUNAR TYW1 UBE2W UCKL1 UGDH UTP3 VARS1 WDR43 WDR77 XPOT XXBAC-BCX105D18.9 ZFP36 ZIC5 ZNF252P ZNF461 ZNF595 ZNG1E

Down-regulated or lower (250):
SLFN12L, SERPINB10, RP11-124L9.2, ATP8A2P3, COL24A1, SHCBP1L, WRAP73, RELL2, ZNF660, HPS3, TIMP3, VGLL3, BCL2L15, TNC, PMP22, TPTEP1, IGFL2, LIFR, CAMK2A, AC007192.4, MC1R, TLR6, LRRTM2, ABCA12, ATP6AP1L,
CCDC198, MUC1, SMIM11, DNHD1, COL10A1, INTU, PPP5D1P, ZNF699, NOX5, BEST3, RP11-536P16.2, AC026248.1, PEDS1, RPL12P42, FAM20A, FXYD6, VRK3, DMAP1, LIAT1, AC005363.9, GTSF1, TP53I3, COG2, SPATA13, SLC46A1,
IL7, BX255923.2, AC027612.3, HSD17B7P2, ETV7, FBXL13, GRIK1, ZNF493, SS18L2, KIAA0825, DRD1, GTF2IP4, GSTM3, PBOV1, NSG1, KCNE3, TVP23C, PCLO, PDE8A, RPL12P16, FOXQ1, TAS2R14, SLC7A14, ATG4A, AC005281.1,
FGB, POU5F1B, IGF2BP3, RILPL2, WDR4, SYT11, RPRM, IL17RC, WNT5A, IFI44, CSPG4P12, RHOBTB2, ASB4, AC066615.1, TMEM78, RNF144A, FCGRT, SLC6A4, TMIGD2, KANK3, FAM149A, CEACAM1, ZNF320, NPHP3, CFAP69,
PTPRVP, DRAM1, CCDC39, HECA, ACACB, AR, PPP1R3E, ABO, AL354822.1, ST18, GCNT1, SSR4P1, PROX2, BDKRB1, PHEX, AC241377.1, PDZD2, PRDM9, STAT2, TSPYL3, SDAD1P4, PCDHA4, ZNF658B, ATP2B4, RP11-561B11.2,
CATSPER2, FAM221B, CXCR2, FAM229B, STAG3L1, BTBD8, DDX39B, SLCO1A2, AC024592.12, NUAK1, CPED1, RP5-1021I20.4, DNAJC14, LAMA1, FBXO27, STAG3L3, TCAF2, ZNF655, TRAF4, NEDD8-MDP1, RP11-347C12.1, SCAMP2, CLMN, ZNF681, RP1-274L7.4,
HBG2, RNF152, ELAPOR1, C20orf96, C8orf34, RPS9, SEC24D, TRA2A, IGFBP5, OR7E94P, RFX2, INO80C, PER3, ID2, LRCH4, DNAJB7, PYM1, CPT1C, TIPE3, C1orf21, WSCD1, FAM47E-STBD1, EFHB, CD82, MTAP,
POLR2J3, XKR9, GPRC5C, RP11-192H23.4, SYT10, FMO4, PPP1R3C, CAPRIN2, PLA2G4D, MAN1C1, ATP10D, LNX1, GRM4, FAM227A, COL4A3, OLFML2A, TBX6, POLI, RP4-728D4.3, FBP1, HOXA6, KCNMA1, ABCC6P2, FGD5, CYB5R2,
NCKAP1L, SP110, ZNF586, AC098614.2, FYB2, PMS2P7, RP11-124D2.7, ICAM2, AK5, SH3TC2, FRAT1, RP11-1021N1.1, ACSM2A, SLC22A25, MPP4, KCTD21, RP11-216N14.7, TRPS1, WNT11, SELENBP1, F2RL3, KAT2B, KLHL24, ABCC9, C3orf18,
NME7, TAL1, BBS10, DAQB-143M3.10, THBS2, KLB, GP6, DPF3, SYT12, CCN5, RP1-308E4.1, ZBTB9, RP5-1000K24.2, ZNF471, RP5-1028K7.3, ZNF542P, MSS51, LDHAL6A, TRIM5, MBOAT2, FN1, SAXO5, TRIM36, KCNK3, RCSD1

Study: GSE108308
